# AD-38-OG44_0.1uM

Organism: Homo sapiens
Source: Harmonizome dataset NIBR DRUG-seq U2OS MoA Box Gene Expression Profiles
Set type: drug perturbation
Association: gene-drug perturbation associations by differential expression of gene following drug perturbation
Measurement: gene expression by RNA-seq

Dose=0.1uM, Bempedoic Acid, ATP citrate lyase inhibitor targeting ACLY (Novartis, 10472693)

Increased expression (6):
- PHPT1 (phosphohistidine phosphatase 1)
- RPLP2 (ribosomal protein lateral stalk subunit P2)
- KRT81 (keratin 81)
- RPS27L (ribosomal protein S27 like)
- RPS27 (ribosomal protein S27)
- APRT (adenine phosphoribosyltransferase)

Decreased expression (1):
- ARF6 (ARF GTPase 6)

Link: https://pubchem.ncbi.nlm.nih.gov/compound/10472693
